Organism: Mus musculus (genes given as human orthologs)
Source: Harmonizome dataset RummaGEO Gene Perturbation Signatures
Set type: gene perturbation
Association: gene-gene perturbation associations by differential expression of genes across RNA-seq samples from NCBI GEO
Measurement: gene expression by RNA-seq

Decreased expression (10):
ARL5A, C1D, DCAF4, DGAT2L6, FGF14, GABRA3, GPR20, H1-1, PINLYP, TNK1

Gene set: GSE165647_2_v_4_cry2_mouse
sample cry2 high density âx80x93 biological replicate mefs /variation stable overexpression c myc wt 500 cells/well mouse embryonic fibroblasts vs sample cry2 f428d low density âx80x93 biological replicate mefs /variation stable overexpression c myc 150 cells/well mouse embryonic fibroblasts (RummaGEO, )
Study: GSE165647
Link: https://rummageo.com/term-search?q=GSE165647
